# Pmp22 Trembler PMP22 point mutation mouse GSE1947 sample 946

Organism: Mus musculus
Source: Enrichr library Gene Perturbations from GEO
Set type: genes differentially expressed after knockdown, knockout, mutation or overexpression of the named gene
Resource: http://www.ncbi.nlm.nih.gov/geo/

Up-regulated or higher (262):
1700073E17Rik, Aatk, Abca1, Abracl, Acot9, Actg1, Actr3, Aldh1a3, Angptl2, Ankrd28, Ankzf1, Anxa1, Anxa2, Ap3s1, Aplnr, Apobec1, Apod, App, Arf1, Arf4, Arpc2, Atg12, Atp5f1c, Atp5if1, Atp6ap2,
Atp6v1a, Atp6v1b2, Azin1, Bgn, Bmi1, Bpifb1, Bpnt2, Brox, Btf3l4, Btg1, Bzw2, Cachd1, Cadm1, Cask, Cbfb, Ccnd1, Cd63, Cdc42se1, Cdc42se2, Cdkn1c, Cfh, Chd4, Chordc1, Chuk, Clps,
Clvs1, Col1a1, Col5a2, Col8a1, Copb1, Cops5, Crhr1, Csrp2, Ctnnb1, Ctsc, Ctsl, Ctss, Cuedc2, Cul1, Cul4a, Dcaf13, Dcn, Ddx17, Dnaja1, Dr1, Dscaml1, Dusp16, Egr2, Eif4a2, Eif5,
Emid1, Emp1, Erbb3, Erdr1x, Esd, Ezr, Fam120a, Fam76b, Fkbp9, Fn1, Fos, Gas5, Glrx3, Gm11847, Gm15772, GM20341, Gm6570, Gm7426, Gnai3, Gng10, Gria4, Gtf2b, H2az1, H3f3a, Hba-a1,
Hbb-b1, Hbb-b2, Hmgn1, Hnrnph1, Hprt1, Hsp90aa1, Hspa1a, Hspa1b, Hspa8, Hspe1, Hsph1, Id2, Id4, Immp1l, Itgb1, Itih5, Jtb, Kcna1, Klf6, Klhl9, Kmt2e, Lama2, Lamb1, Dld, Lgals1,
Lims1, Litaf, LOC100044627, Mapt, Marcks, Mgp, Morf4l2, Nfatc1, Notch1, Npm1, Nrep, P2rx4, Paxbp1, Pcdh7, Pcna, Phldb2, Pip4p2, Plat, Plekha1, Plp2, Pls3, Pnrc2, Polr2g, Postn, Pou3f1,
Ppia, Ppic, Prdx1, Prdx4, Pros1, Psat1, Psma1, Psma3, Psma4, Psma5, Psma6, Psma7, Psmb3, Psmc6, Psmd14, Psmd6, Psme4, Ptma, Qki, Rab18, Rab34, Rack1, Rad23b, Ran, Rassf1,
Rbm3, Rbms1, Reln, Retreg1, Rhob, Rhou, Rhox6, Rmnd5a, Rnf149, Rpl10, Rpl12-ps1, Rpl18, Rpl22l1, Rpl34, Rpl39, Rpl41, Rpl5, Rpl7, Rplp0, Rps18-ps6, Rps23, Rps27a, Rps27l, Rps3a1, Rps5,
Rps6, Rps7, S100a4, S100a6, Sat1, Sdhaf1, Sec11a, Sec13, Sec61a1, Selenof, Sem1, Serpine2, Sh3gl3, Slc1a4, Slc22a23, Slc25a5, Slc39a6, Slc44a1, Smc4, Snrpe, Sox2, Sox4, Srgap2, Srsf11, Srsf2,
Srsf6, Ss18, Ss18l2, Stt3b, Sumo1, Tagln2, Tcf12, Tm7sf3, Tmem14c, Tmem167, Tmem35b, Tmem38b, Tnc, Tnfrsf21, Tpm1, Tpt1, Tra2b, Trim46, Trnt1, Tsx, Txn1, Txndc16, Txndc9, Ubb, Uqcrb,
Usp1, Vcp, Vmp1, Xlr3b, Ythdf1, Ywhag, Zbtb35, Zfand5, Zfand6, Zfp207, Zfp36l1, Zkscan3

Down-regulated or lower (338):
Cd55, Syf2, Sbds, Ostf1, Cd74, Fads1, Nop53, Slc25a4, Slc3a2, Rbp4, Sesn1, Tmem106c, LOC100048884, Errfi1, Acta1, Elovl6, Ldlr, H19, Sirt2, Inpp5a, Svil, Pla2g7, Itgb4, Otud7b, C4a,
Gpc3, Lox, Acaa1a, Islr, Reep5, Cmbl, Slc22a17, Gm14743, Prkca, Ndrg1, Cdkn1a, Serpinb6a, Eef1a1, Prdx6, Sema3b, Tab2, Slco3a1, Sgk1, Mapk3, Tuba1b, Apoe, Nudt3, Mal, Ank3, Sparc,
Limch1, Tubb5, Dynll1, Actn3, Gabarap, Ndrg2, Tmem119, Adgrd1, Cyp51, Il10rb, Paip2b, Tprg1l, Ctsz, Hras, Cnn3, Mup1, Myadm, Aldoart2, Hsp90b1, Me1, Gsn, Tmem176b, Saraf, Pmp22, Ddah2,
Actc1, Ccl6, Tuba1c, Itpkb, Ahcy, Ezh1, Mpdz, Acaa2, Gm3724, Cebpd, Sult1a1, P4ha1, Rps16-ps2, Cpxm1, Anapc11, Mfap5, Npc2, Degs1, Flot1, Pfdn2, Ilrun, Haus5, Cpd, Sft2d1, Mylpf,
Tpi1, Hspb2, Ftl1-ps2, Sptlc2, Erbb4, Pgm2, Ank, Ahnak, Msmo1, Rgcc, Pttg1ip, Cavin3, Prx, Sqle, Mapk8ip1, Myrf, Prxl2a, Arl3, Capns1, Cldn5, Wdfy2, Tnnt3, BC026585, Serping1, Rnasek,
Nacc2, Egln1, Evi5, Crip2, Rabac1, Col4a1, Pgap4, Gstz1, Arpc1a, Fasn, Stxbp1, Hmgcs1, H2-K1, Hsbp1, Ralbp1, Naxe, Fgf1, Enpp2, Cyp2e1, Pea15a, Acly, Vti1b, Osbpl5, Ckb, Cd81,
Serf2, Rtn3, Eef1a2, Itm2a, Smdt1, Eno3, Gnai2, Sbf2, Aldh2, Nfkbia, Arln, Ech1, Omt2b, Pcyt2, Gabarapl1, Ckm, Copz2, Sh3bgrl, Gstm1, Mpz, Mt2, Qdpr, Pkm, Cd59a, Atp1a2,
Fez1, Gatm, Myh1, Mid1ip1, Xist, Tkt, Fgl2, Ybx3, H2-T11-ps, Dhcr24, Slc25a1, Cyp4v3, Tagln, Spp1, Tuba1a, Sprr2j-ps, Akr1b1, Mup4, Col6a2, Hsd17b12, S100b, Tmem50b, Pdrg1, Mprip, Ndufv1,
Rtn1, Dynll2, Cox5b, Gm10845, Pvalb, Ndufa5, Snrp1c-ps2, Sparcl1, Tmem250, Tnni2, Myoc, Adipoq, Pter, Calm3, Snca, Palm, Ddit4, Frzb, Cers2, Rap1gds1, Gapdh, Inmt, Ogn, Aoc3, Tlcd4,
Ca3, Gas6, Serpind1, Arhgap45, Rab11b, Ndufa13, Rell1, Lamp1, Mxd1, Nucb1, Fdps, Clec3b, Sc5d, Ndfip2, Arl1, Atp2a1, Myl1, Eno1b, Gstk1, Tnxb, Adam12, Igfbp6, Mup5, Pkdcc, Cpa3,
Scd2, Myh4, Fth1, Stmn1, Dpep1, D030029J20Rik, Laptm4a, Mlec, Fscn1, Rac1, Cd99, Epn1, Mlf2, Nes, Ldhb, Tnnc2, H1f0, Mup7, Sgce, Rps10, Ndufb7, Fxyd1, Rpl28, Igf2, Grina,
P2rx7, Eef2, Ubl3, Lrp1, Aldoa, Map4, Prnp, Atp1b3, Sncg, Cmtm6, Rab5a, Pptc7, Kcnk1, Gpm6b, Mbp, Col6a1, Cd24a, Rpl13, Cavin1, Gpat4, Ptms, Cd9, Elovl1, Idi1, Cpxm2,
Comt, Ptpn6, Fdft1, Slc72a1, Gpr37l1, Stx4a, Sypl1, Cox6a1, Cfd, Myl9, H2-Q7, Ptpre, Csnk1g2, Tmem176a, Serpina3n, Gpr137b-ps, Bcap31, Tmem160, D430019H16Rik, Cdo1, Pgrmc1, 4833439L19Rik, Park7, Pura, Hcfc1r1,
Nek7, Cav1, H2-D1, Ldha, Fcgrt, Fgf4, Cog6, Nab1, C3, Clta, Nbl1, H3c14, Slc27a1

Study: GSE1947
